HDAC8
Homo sapiens, Harmonizome dataset CM4AI KOLF21J CRISPRi Gene Perturbation Atlas

histone deacetylase 8. Histones play a critical role in transcriptional regulation, cell cycle progression, and developmental events. Histone acetylation/deacetylation alters chromosome structure and affects transcription factor access to DNA. The protein encoded by this gene belongs to class I of the histone deacetylase family. It catalyzes the deacetylation of lysine residues in the histone N-terminal tails and represses transcription in large multiprotein complexes with transcriptional co-repressors. Multiple transcript variants encoding different isoforms have been found for this gene. [provided by RefSeq, Oct 2009] (NCBI Entrez Gene Database, 55869)

Set type: gene perturbation
Association: gene-gene perturbation associations by differential expression of gene A following perturbation of gene B
Measurement: gene expression by RNA-seq

Increased expression (211):
PRB1, OR51G2, SPAM1, SPINK7, MAGEA9, HGD, HORMAD2, TM4SF20, TCF7L2, CLEC19A, GPR52, CHRNG, SLC5A7, RAET1G, USH1G, SRL, RNF17, ENPP6, CD6, ALB, TNFRSF13B, UCN, CYP4A11, PERM1, SLC25A2,
FABP12, DPPA3, NAA11, B3GNT3, ATOH1, CORO6, CAPS, TMC2, RGPD4, C1orf141, ZNF556, GJB3, ASPN, MFAP5, NUGGC, GPR26, GPR21, SPINT3, ABCG5, BHLHE40, GYS2, ACOT1, SCPPPQ1, SPACA9, CCN4,
VSIR, HBG1, KY, MCHR1, SOHLH1, SPI1, PLCZ1, CBLIF, RTL9, MSANTD5, LITAFD, ZNF593OS, CTXND1, CALHM4, IHO1, DEFB131B, SPDYE9, CABCOCO1, KASH5, C20orf202, ADRB3, PDE1B, TPTE, TLR1, TMEM233,
TNFRSF14, ITK, ZBTB16, MAGEB3, TMIE, C1QL2, RASAL3, CCR8, OR52E5, GATA2, OR7D2, CNGA3, LRRN4CL, OR13H1, FRY, VCX3B, ALG10B, RHOXF2, ZNF598, ERICH6, KCNK4, FNDC9, NMBR, PLA2G2A, NACA2,
APOH, CLEC7A, CIDEC, ACSM1, DNAJC22, DBX2, IL26, QNG1, CARD9, NUTM2F, NUTM2A, EDN2, CSTA, CTXN3, FGG, SIGLEC15, ITGB7, ZC3H12D, SIAH3, IL11, NUPR1, PKDREJ, LAIR1, CALHM3, LCN1,
PDE7A, NT5DC4, CHIT1, CERKL, CST1, SLITRK1, ARHGAP40, ADRA2A, SLC10A6, CEACAM21, PRCD, WNT10B, CRH, GBX1, OR5A1, SPDEF, ADAM21, GPT, LOC105378220, CFP, ODC1, LXN, NWD2, FAM9C, SPAG8,
GPRC5A, ANXA8, TMEM213, MGP, TRPM5, CYP2J2, OR56B1, NPAS4, HPGDS, C2orf78, FITM1, MYL3, PSMA8, DRAM1, RNF130, DHX36, ACOXL, LCN15, RNFT2, PLEKHG6, CTNNB1, PTER, SECISBP2L, KIF4A, CARD8,
C1QTNF7, TYRO3, GRID2, TMEM208, ERCC3, IPO8, RICTOR, XRCC1, FREM2, KCNT2, COL9A1, TRIOBP, UPF3B, KDM7A, BKGD, DUSP11, KIAA0319L, SFT2D3, GNAI2, ITPA, WDR88, SOX15, AADAT, PPIP5K2, CDK15,
ZNF267, SERPINB6, ECT2, CSK, FILIP1, ASPM, SLCO4A1, CTTNBP2, SUN2, MATN1, TCAIM

Decreased expression (132):
PANX2, CSNK1E, ATP2A1, SLC16A3, MCM5, KAT14, LIX1L, RPL31, DEGS2, HDAC8, PLAC1, ALAD, BCL6, C2CD2L, F2, SMTNL2, CRYGN, ICAM1, ACSL5, ASTE1, PSD2, DAB2IP, ALDH1A2, SPATC1, BAAT,
SLC22A11, FAM43B, COL19A1, FAM178B, SIX3, FAM167B, PTX3, MYOT, C8orf48, FCRL5, TAL2, PABPC1L2B, SHC4, TEX35, HAO2, TMEM225B, CFAP119, GABRD, KLK14, TEKT5, C2CD4B, KCTD21, PCDHGB1, NPPA, F2RL2,
SCNN1B, THEM6, OR4D1, TCAP, SLC36A2, SYT5, OPTC, AP5S1, SP140, SLC25A35, LY75, LRIG2, KPNB1, H4C6, STBD1, HMSD, STYXL1, ID3, MACIR, UTP6, USP40, SPACA6, GPT2, TGIF2, CTNNAL1,
SNRPB, TAOK1, DZIP3, MAD2L1BP, RCL1, LIN7A, ANKRD35, MKRN1, PSMG3, PNISR, CLDN10, TMEM123, PPP1R8, TMEM259, TOMM70, PPP1R3E, ACSL1, TSNAXIP1, CTXN1, PPARGC1B, CLN8, UROD, RRP1B, PTGES2, SUFU,
DTX2, ORMDL2, UBE2L3, IGSF21, OSBPL8, DOC2B, ADNP2, TUFM, SERPINE1, GNB2, PPP1R1C, CEP85, TRPV2, PTP4A2, MOG, RTF2, NMT2, SLC35D4, VDAC1, KRABD2, PIGQ, SINHCAF, ZNF385C, EXOC3, PAFAH1B3,
TAS2R4, TRPV4, ZNHIT2, MST1R, GRN, C1R, MRRF
